Zileuton_NCI-H460
Homo sapiens, Harmonizome dataset Tahoe Therapeutics Tahoe 100M Perturbation Atlas

Zileuton perturbation in NCI-H460 cell line (Tahoe Therapeutics)

Set type: drug perturbation
Association: gene-drug perturbation associations by differential expression of gene following drug perturbation
Measurement: gene expression by RNA-seq

Increased expression (100):
- GDA (guanine deaminase)
- CDH11 (cadherin 11)
- PM20D1 (peptidase M20 domain containing 1)
- EFNA5 (ephrin A5)
- EPB41L3 (erythrocyte membrane protein band 4.1 like 3)
- NAMPT (nicotinamide phosphoribosyltransferase)
- DST (dystonin)
- NEK7 (NIMA related kinase 7)
- CD109 (CD109 molecule)
- ZEB2 (zinc finger E-box binding homeobox 2)
- TBC1D8 (TBC1 domain family member 8)
- TFPI (tissue factor pathway inhibitor)
- KYNU (kynureninase)
- CTSC (cathepsin C)
- DCBLD2 (discoidin, CUB and LCCL domain containing 2)
- COL5A2 (collagen type V alpha 2 chain)
- SLC7A2 (solute carrier family 7 member 2)
- SLC39A8 (solute carrier family 39 member 8)
- GRAMD1B (GRAM domain containing 1B)
- TXNRD1 (thioredoxin reductase 1)
- NPAS2 (neuronal PAS domain protein 2)
- NRCAM (neuronal cell adhesion molecule)
- SAMD4A (sterile alpha motif domain containing 4A)
- COL8A1 (collagen type VIII alpha 1 chain)
- LIMCH1 (LIM and calponin homology domains 1)
- PCBP3 (poly(rC) binding protein 3)
- COL4A6 (collagen type IV alpha 6 chain)
- BCAR3 (BCAR3 adaptor protein, NSP family member)
- MFF (mitochondrial fission factor)
- FNDC3B (fibronectin type III domain containing 3B)
- RASSF8 (Ras association domain family member 8)
- ELL2 (elongation factor for RNA polymerase II 2)
- SEMA3A (semaphorin 3A)
- ASPH (aspartate beta-hydroxylase)
- ADAMTS6 (ADAM metallopeptidase with thrombospondin type 1 motif 6)
- SERPINB2 (serpin family B member 2)
- LAMC1 (laminin subunit gamma 1)
- TBXT (T-box transcription factor T)
- MCL1 (MCL1 apoptosis regulator, BCL2 family member)
- SRGAP1 (SLIT-ROBO Rho GTPase activating protein 1)
- PTEN (phosphatase and tensin homolog)
- ARHGAP29 (Rho GTPase activating protein 29)
- TGFBI (transforming growth factor beta induced)
- TFPI2 (tissue factor pathway inhibitor 2)
- SPTBN1 (spectrin beta, non-erythrocytic 1)
- ESYT2 (extended synaptotagmin 2)
- PDLIM5 (PDZ and LIM domain 5)
- COL4A5 (collagen type IV alpha 5 chain)
- PTPN12 (protein tyrosine phosphatase non-receptor type 12)
- VMP1 (vacuole membrane protein 1)
- GPRIN3 (GPRIN family member 3)
- CENPF (centromere protein F)
- IGF2BP3 (insulin like growth factor 2 mRNA binding protein 3)
- TNFRSF19 (TNF receptor superfamily member 19)
- SLC7A11 (solute carrier family 7 member 11)
- CYP1B1 (cytochrome P450 family 1 subfamily B member 1)
- MAP3K20 (mitogen-activated protein kinase kinase kinase 20)
- PRKACB (protein kinase cAMP-activated catalytic subunit beta)
- ITPRID2 (ITPR interacting domain containing 2)
- AVL9 (AVL9 cell migration associated)
- PJA2 (praja ring finger ubiquitin ligase 2)
- TMX4 (thioredoxin related transmembrane protein 4)
- MKI67 (marker of proliferation Ki-67)
- PPFIBP1 (PPFIB scaffold protein 1)
- AGFG1 (ArfGAP with FG repeats 1)
- ANKRD28 (ankyrin repeat domain 28)
- TRIO (trio Rho guanine nucleotide exchange factor)
- CDC42BPA (CDC42 binding protein kinase alpha)
- WWTR1 (WW domain containing transcription regulator 1)
- PYGL (glycogen phosphorylase L)
- RAB3B (RAB3B, member RAS oncogene family)
- CSGALNACT1 (chondroitin sulfate N-acetylgalactosaminyltransferase 1)
- PHLDB2 (pleckstrin homology like domain family B member 2)
- ENAH (ENAH actin regulator)
- FN1 (fibronectin 1)
- TOP2A (DNA topoisomerase II alpha)
- ASPM (assembly factor for spindle microtubules)
- TNPO1 (transportin 1)
- MALT1 (MALT1 paracaspase)
- WDFY2 (WD repeat and FYVE domain containing 2)
- OSMR (oncostatin M receptor)
- DPYD (dihydropyrimidine dehydrogenase)
- NTN4 (netrin 4)
- RPL4 (ribosomal protein L4)
- AP1S3 (adaptor related protein complex 1 subunit sigma 3)
- HIF1A (hypoxia inducible factor 1 subunit alpha)
- DNER (delta/notch like EGF repeat containing)
- PTGR1 (prostaglandin reductase 1)
- RPL3 (ribosomal protein L3)
- CDK17 (cyclin dependent kinase 17)
- CARD16 (caspase recruitment domain family member 16)
- SEPTIN10 (septin 10)
- ZBTB38 (zinc finger and BTB domain containing 38)
- BDNF (brain derived neurotrophic factor)
- TNFAIP3 (TNF alpha induced protein 3)
- IL1RAP (interleukin 1 receptor accessory protein)
- EEF1A1 (eukaryotic translation elongation factor 1 alpha 1)
- GPAT3 (glycerol-3-phosphate acyltransferase 3)
- ZC3H12C (zinc finger CCCH-type containing 12C)
- ITGB1 (integrin subunit beta 1)

Decreased expression (100):
- HSP90B1 (heat shock protein 90 beta family member 1)
- CD55 (CD55 molecule (Cromer blood group))
- HSPA5 (heat shock protein family A (Hsp70) member 5)
- PDE3A (phosphodiesterase 3A)
- PDE4D (phosphodiesterase 4D)
- DPP10 (dipeptidyl peptidase like 10)
- TMSB10 (thymosin beta 10)
- TPT1 (tumor protein, translationally-controlled 1)
- CDH13 (cadherin 13)
- RPS6 (ribosomal protein S6)
- GAPDH (glyceraldehyde-3-phosphate dehydrogenase)
- ZC3HAV1 (zinc finger CCCH-type containing, antiviral 1)
- LSAMP (limbic system associated membrane protein)
- RPLP1 (ribosomal protein lateral stalk subunit P1)
- PRKN (parkin RBR E3 ubiquitin protein ligase)
- PTMA (prothymosin alpha)
- FTL (ferritin light chain)
- ATP1B3 (ATPase Na+/K+ transporting subunit beta 3)
- VIM (vimentin)
- RPL37A (ribosomal protein L37a)
- ADGRD1 (adhesion G protein-coupled receptor D1)
- PTPRM (protein tyrosine phosphatase receptor type M)
- NAP1L1 (nucleosome assembly protein 1 like 1)
- RPS8 (ribosomal protein S8)
- RPS24 (ribosomal protein S24)
- WARS1 (tryptophanyl-tRNA synthetase 1)
- SQSTM1 (sequestosome 1)
- RPS19 (ribosomal protein S19)
- RPL26 (ribosomal protein L26)
- P4HB (prolyl 4-hydroxylase subunit beta)
- ABL2 (ABL proto-oncogene 2, non-receptor tyrosine kinase)
- RPL35A (ribosomal protein L35a)
- RPL19 (ribosomal protein L19)
- RPL31 (ribosomal protein L31)
- RPL23 (ribosomal protein L23)
- ACTG1 (actin gamma 1)
- NALF1 (NALCN channel auxiliary factor 1)
- PLCB1 (phospholipase C beta 1)
- NCKAP5 (NCK associated protein 5)
- NR4A2 (nuclear receptor subfamily 4 group A member 2)
- RPS23 (ribosomal protein S23)
- DENND1A (DENN domain containing 1A)
- RPS27A (ribosomal protein S27a)
- ANTXR1 (ANTXR cell adhesion molecule 1)
- RPS21 (ribosomal protein S21)
- CADM2 (cell adhesion molecule 2)
- P3H2 (prolyl 3-hydroxylase 2)
- PRELID2 (PRELI domain containing 2)
- ARIH1 (ariadne RBR E3 ubiquitin protein ligase 1)
- RPS12 (ribosomal protein S12)
- RPL9 (ribosomal protein L9)
- CTBP2 (C-terminal binding protein 2)
- RPL38 (ribosomal protein L38)
- RPL12 (ribosomal protein L12)
- RPL34 (ribosomal protein L34)
- PCDH15 (protocadherin related 15)
- RPL37 (ribosomal protein L37)
- RABGEF1 (RAB guanine nucleotide exchange factor 1)
- RPLP0 (ribosomal protein lateral stalk subunit P0)
- MORF4L2 (mortality factor 4 like 2)
- CUX1 (cut like homeobox 1)
- CACNA2D3 (calcium voltage-gated channel auxiliary subunit alpha2delta 3)
- RPS29 (ribosomal protein S29)
- S100A10 (S100 calcium binding protein A10)
- SOD2 (superoxide dismutase 2)
- AEBP2 (AE binding protein 2)
- RPLP2 (ribosomal protein lateral stalk subunit P2)
- RPS16 (ribosomal protein S16)
- PKM (pyruvate kinase M1/2)
- RPL36 (ribosomal protein L36)
- AGAP1 (ArfGAP with GTPase domain, ankyrin repeat and PH domain 1)
- LMNA (lamin A/C)
- OASL (2'-5'-oligoadenylate synthetase like)
- SPAG9 (sperm associated antigen 9)
- B2M (beta-2-microglobulin)
- GNAS (GNAS complex locus)
- MAP4K4 (mitogen-activated protein kinase kinase kinase kinase 4)
- XYLT1 (xylosyltransferase 1)
- RPL11 (ribosomal protein L11)
- AUTS2 (activator of transcription and developmental regulator AUTS2)
- MAP7 (microtubule associated protein 7)
- KIAA0825 (KIAA0825)
- RPS3 (ribosomal protein S3)
- CANX (calnexin)
- INTS6 (integrator complex subunit 6)
- NT5C2 (5'-nucleotidase, cytosolic II)
- RPL13A (ribosomal protein L13a)
- RAB7A (RAB7A, member RAS oncogene family)
- RPL7A (ribosomal protein L7a)
- GFPT1 (glutamine--fructose-6-phosphate transaminase 1)
- NCOR2 (nuclear receptor corepressor 2)
- PDE7B (phosphodiesterase 7B)
- RAD51B (RAD51 paralog B)
- RPS25 (ribosomal protein S25)
- YBX3 (Y-box binding protein 3)
- RPS27 (ribosomal protein S27)
- HNRNPH1 (heterogeneous nuclear ribonucleoprotein H1)
- ARID4B (AT-rich interaction domain 4B)
- FOXK1 (forkhead box K1)
- RACK1 (receptor for activated C kinase 1)
